Organism: Homo sapiens
Source: Harmonizome dataset Sci-Plex Drug Perturbation Signatures
Set type: drug perturbation
Association: gene-drug perturbation associations by differential expression of gene following drug perturbation
Measurement: gene expression by RNA-seq

Increased expression (500):
PKM, GAPDH, CA12, ALDH3A1, AKR1B10, ASPH, FTL, DCBLD2, GNPDA1, GPX2, PRKCA, PDLIM5, SCD, AKR1C1, AKAP12, MAP1B, LOC112694756, IGFBP3, UBL4A, S100A6, RPLP1, MYO1E, TMSB10, NRG1, TPI1,
ZFHX3, CEACAM6, PTMS, RPS8, AKR1C2, VIM, UBE2H, ARL4C, TAOK1, RPLP0, FAM107B, PDE10A, RPL30, PGK1, RPL15, RPS6, KYNU, CPLX2, RPS16, RPS17, RNF217, LRP10, NRIP1, TOB1, ITGB5,
RPL13A, RAPH1, ANXA4, BAZ1B, KIF5B, SLC38A1, HRNR, PSD3, RPLP2, VPS13A, BNIP3L, DNM2, S100A10, CDC42BPB, MRPL13, CTNNA1, CD151, CCDC88A, LDHA, ANXA2, ESYT2, ERRFI1, SLC35B4, ANXA1, IRF2BP2,
TANC2, KLF13, KRT81, PPP1CB, RBCK1, EIF4G2, MAML3, HILPDA, MYO9A, ACTR2, AKR1C3, PFN1, FNDC3B, TMTC2, RPL4, EZR, MACF1, SANBR, FAU, SHC1, APRT, SSBP2, SMIM44, PITPNC1, BMP6,
JUP, RPS11, NTN4, LRRFIP1, ZC3HAV1, EDF1, DCAF6, HLCS, CDC42BPA, EPN2, MUSK, TAOK3, DNMBP, RPS4X, DHCR7, YWHAB, RPL12, RHOB, DSPP, UTRN, PYGB, DYM, TRPC1, EREG, DARS1,
BICDL1, BASP1, NFIB, SF3B1, LASP1, ADGRG6, SLC39A6, ITPRIPL2, SMIM14, C19orf33, RHOBTB1, GSK3B, AGPAT5, SRC, DMXL2, THSD4, NQO1, PTPRJ, ABHD12, HSPB1, RPL6, IMMP2L, PACSIN2, IER5L, CXCL5,
SERBP1, ITM2B, C1RL, XIAP, PARK7, MRPS34, DUSP16, ARRDC3, ENOSF1, TBC1D4, RPL18A, CST3, PPM1G, ITSN2, VASP, CYTH2, RAB3B, AK1, CTSL, RAI14, LHFPL2, SLK, CLIC1, RPL5, PPP3CA,
MAP2K5, CENPB, RPL8, ERC2, ITGA2, RNASE1, MAP2K1, PRKX, ZFAND6, AKR1B1, TPM3, RRBP1, GBE1, CTBP2, ANAPC5, NRAS, KIF16B, ACTN4, CCT3, RNF139, RAD18, CRTAP, TPM2, ARSD, SDC1,
SEMA4B, USP53, CYB5R3, URI1, CRK, CBX5, TNNT1, BBX, GLRX, TFPI, PGM2L1, CLASP2, CAPNS1, PTGS2, STXBP1, RPL11, MSN, YEATS2, TMEM39A, SVIL, GSTP1, PLOD2, LPGAT1, CDC50A, MAP4K3,
COPB2, RHOC, DIDO1, BUD23, NIPSNAP1, PDE7B, KLF6, SKAP2, NCAPG, RAD21, PSME4, ERO1A, LRP1B, ARPC2, CCDC68, JOSD2, RAB11FIP1, GTF2A2, VAPA, ALKBH5, SENP5, AXIN1, SND1, JAK1, SLC2A1,
PRDM4, FHIT, FLOT1, TUBB4B, CCDC18, GLS2, PDPK1, TNPO3, SLC16A3, RTN4, ASXL2, TEAD1, ACSL4, RPL28, TUBA1A, VGLL4, TRIOBP, EMP3, CAPN1, EPS15, CAMK2N1, CSNK1A1, COX6A1, NAA35, HOMER1,
DMTN, FANCB, NDUFS1, RRAS, DAZAP1, NPAS2, CNPY3, PAQR5, AGO3, HINT1, BICD1, SYTL2, PTMA, ETV4, SLMAP, CERT1, RHOF, ADISSP, ITSN1, ZC3H13, SEC22C, REPS1, NVL, CISD3, RRP7A,
RPS27, DBNDD1, STXBP5, ECH1, CHORDC1, CAMSAP1, GAB2, EHBP1L1, NHSL1, BAZ2B, ADRM1, EIF3B, CDK8, TKT, TSPAN14, TNFRSF10D, BZW1, VDAC2, PURB, GALNT18, RC3H1, LMAN2, LTO1, NEBL, TRIB3,
SAMD4B, SCAMP2, SOX9, MARCKS, PSMD1, INSL4, FILIP1, PFKP, CDR2, DYNC1H1, WWC3, COX4I1, GNB1, ABHD15, NEDD8, PLP2, TMEM65, AK3, HNRNPA2B1, REXO2, ADAM10, GCNT3, PSMD8, PROC, PES1,
DDX6, DHX57, HMGB1, DENND11, MTPN, UBC, ZFP36L1, SYNJ2BP, MED27, PIAS1, RPL27, HSDL2, RAP1GAP2, CATSPERB, PDE6D, ZNFX1, URM1, CEBPZ, UBAP2L, IQSEC2, SPATS2L, UACA, HSPA4, DGKD, TCERG1,
VPS13D, ANO10, UBQLN1, PSMA7, GOSR1, ANGPTL4, MTHFD1L, SLC25A1, NOP53, MYADM, TPT1, DGKH, UBA1, IGFBP4, OSMR, TMEM120B, CDA, NDUFB6, IST1, PTTG1IP, CCNY, SPAG9, TOR1AIP2, MAP3K3, PCYT1A,
TSC22D1, RPS21, RAD23A, PGPEP1, ADGRE5, APAF1, MAP1LC3B, HNRNPC, KDSR, TCP1, SNRPD2, ATP2B4, KDM5A, GSPT1, TMEM131, ARHGEF12, USP9X, RHOQ, SPATA17, SBF2, SNX14, SELENOW, SCARB1, AASDH, COQ8B,
MAST2, CEP170, ITGB4, PRKCI, GANC, UQCRC2, POLD2, RASAL2, CCNT1, TGFB1, RYBP, PHF20, MAN1A2, MRPS21, FAM219A, TXNDC11, MANSC1, BPNT2, NAA38, RNPEPL1, PNRC1, EML1, SLA2, HLA-A, RPL37A,
ADD1, SSRP1, SH3PXD2A, CHUK, AFTPH, SH3KBP1, RABL6, DEK, MORC4, IPO5, RDX, SCO1, PVR, SERP1, FMNL2, RUNX1, SKP1, FBXL5, PSENEN, MOB1A, DUT, BZW2, GNB5, ITGA6, VPS28,
ARHGDIA, HEBP2, ERP29, TPD52, SNRPB, USP11, PNISR, SCAF1, EEF1A1, ABCD3, TSSC4, ANXA5, PLEKHA1, ZNF586, DIS3L2, CARMIL1, KDM4B, ABCA3, FAM199X, MBNL1, CNKSR2, LDB2, SNX6, USO1, PRAG1

Decreased expression (500):
SIPA1L3, TNS3, ABCC3, WWOX, ABCC2, IGF1R, PTGR1, RAB10, ASAP1, ZBTB20, WWC1, SQSTM1, GPC6, MED13L, CNTNAP3B, EHBP1, ABCC4, LRMDA, TXNRD1, THSD7A, SRGAP1, KRT8, PARD3, ZSWIM6, CACNA1D,
LGR4, NFAT5, SEPTIN9, MYO10, CMIP, BIRC6, FLNA, MTUS1, TTC28, CNTN1, GPATCH8, AKAP13, TANK, IGF2BP3, TPM4, ATXN2, RBM47, SHANK2, TCF12, ACTG1, SEMA3C, VMP1, ACACA, NRCAM, CUEDC1,
BICC1, RHPN2, DOCK5, PLD5, COA1, ROCK2, BCL2L1, CSGALNACT1, PMEPA1, PLCB1, TOP2A, KRT18, EXT1, SLC3A2, MYOF, EPB41L1, BPTF, FLNB, SPIDR, NRP1, ZNF609, GRAMD1A, SSH2, ABCC1, ENO1,
PDE4D, TAF15, SLC39A11, PRKCSH, OSBPL10, CUX1, PHGDH, SETD5, SYNE2, CERS6, GCNT2, HIP1, HACD3, RAP1B, ARL15, MSI2, BMPR1B, KPNB1, RORA, LITAF, KIF13A, SLC7A5, MAP7, ACSL3, REV3L,
BCAS3, HIF1A, ATP2A2, ASH1L, FRMD3, METTL16, CLIP2, PTPRF, CENPF, CDC27, UBA2, SLC23A1, AOPEP, LTBP1, USP3, HECW1, FGD6, MORF4L1, PER2, ANKRD17, POTEF, B4GALT5, TPR, AVL9, AKT3,
AVPI1, RBFOX3, PLCB4, MARCHF7, MACROD2, MED13, GULP1, MUC5AC, ELF2, HOMER2, NR6A1, MLPH, NR3C1, PKP4, C5, CCDC138, ARHGAP26, MLXIP, TBK1, ARID4B, CYRIB, GABRB3, EEF1D, CHD9, CCND1,
HM13, VCL, ZNF254, R3HDM1, RBPMS, PCNX2, SMARCC1, UNK, COP1, GALNT10, SLC25A13, NFATC3, WNK1, SERPINA2, GCN1, XRCC5, NOP58, UBE2G1, YWHAE, CCT4, GTF2IRD1, SRSF4, CCND3, SMAD6, CNKSR3,
DTNB, EXOC6B, RICTOR, TNRC6A, HSP90B1, EPHX1, FGB, EXOC6, NCOA3, PLEKHH2, LRPPRC, LGALS12, NF1, PHIP, MRTFA, DIAPH2, CYSTM1, FOSL1, KANSL1, FRAS1, AKAP9, LARP1, PDZD8, RNF213, HMGCS1,
GNAQ, PPP2R5C, TENT2, EVA1C, GNE, WWP2, CADM1, RNF19A, NEO1, PTEN, UBAP2, VEZT, CDK17, RPN2, JMJD1C, PTPRS, ARFGEF2, NSD1, TAF2, ARID1B, VPS72, RABEP1, MYDGF, FYCO1, NUMB,
ASPM, RNASE12, XPO1, ANK3, SMYD3, ECPAS, RARRES1, GPR39, COX5A, MAP3K14, NUP153, PKN2, DDX46, PCNX1, DIAPH1, UBE2K, HP1BP3, VPS13B, SH3D19, LRP5, NCAPD2, CELF1, HERC4, TXN2, PPM1H,
PIP5K1A, DLG1, ERMP1, GCFC2, ABTB2, GLIS3, HDAC8, ROBO1, LPP, EPC2, METTL15, FAT1, MDM2, SCN9A, UBE2R2, NCEH1, GSE1, RBL1, RIC8B, PDXK, ZFR, EPB41, MAP4K5, PHTF2, PDXDC1,
PPP1R9A, PTPRG, SKIL, SNX27, PHLPP1, HSPG2, ABI1, GATAD2B, PARN, ETNK1, KIFC3, PBRM1, RBM39, DENND1A, NAP1L1, PDE4B, LMBR1, SBNO1, SFXN5, MKLN1, TGOLN2, PAPPA, UBE2D2, ALG8, TMCC1,
ZNF518A, NSD3, KHDC4, RPTOR, TGFBI, YWHAQ, TOM1L1, FOXN3, LLGL2, PALLD, TRNAU1AP, GPHRA, RBBP8, NT5C3A, PARD3B, DHX9, API5, NT5C2, CDK5RAP2, ITGAV, EIF1, SLC25A2, XBP1, CNOT10, RPAP2,
P3H4, SLC35D2, DHRS3, NUFIP2, PTGES2, CUL1, RBM6, CNOT4, FAF2, GALK2, MMS19, UBR5, STAT3, IL6ST, CNOT2, ZNF638, PATJ, ABL2, HIPK2, FAM222B, TFPI2, SOAT1, OPHN1, SREK1, DNAH14,
GPR135, RALA, STRBP, EDN1, SMC4, MSH2, MAP3K21, TBCA, RIN2, IRF3, MPRIP, SHMT1, CORO1C, BCAS1, ZNRF3, NCOR2, UIMC1, EIF4B, DKK1, PAWR, LDHB, BRCA1, CP, OSBPL8, USP34,
SMC5, KIAA0319L, DCDC2, TRIO, PCED1B, WDPCP, TCP11L1, TTC7A, ZNF652, B4GALT1, FOXP1, PPP1R13B, UBASH3B, KLHDC4, NUP107, TSEN2, CPT1A, FOXA2, HOOK3, ATXN3, RALGAPA1, STK32B, GLG1, SP3, GRIN2B,
KDM3B, FUS, TNFRSF10B, MAP4, ZNF618, TM4SF4, UBE2E2, ANLN, KATNBL1, ACTN1, SLC30A5, RPL18, FAM114A1, MTDH, ZMAT4, PCSK5, CCDC12, R3HDM2, OSGIN2, TBL1X, ZC3H14, LGALS3BP, DCAF10, AP1G1, SLX4IP,
GSR, SINHCAF, ELMO1, NAP1L4, NAA25, FUCA2, KRT7, ITFG2, KIF14, FAM168B, GPBP1, MEGF9, KNTC1, DNAJC7, UGDH, WDFY1, LAMB1, KTN1, ELL2, NPLOC4, ZDHHC14, WWTR1, CPPED1, SNX1, PARP4,
SEC31A, XRCC6, BLTP3B, SIL1, PHC3, SLC39A9, DDB2, ZFYVE9, AFG2A, DENND4A, FBXO11, TNRC18, RPS27A, PROCR, HECTD1, PCCA, COL4A5, DICER1, QSER1, GNPTAB, PRKAA1, GTSE1, HNRNPM, SPATS2, HNRNPL,
FAM13B, SLC1A5, RBM4, SLC45A4, KDM4C, SNX8, CMTM8, MPG, PALB2, NFE2L2, SENP6, LRP12, FOXK2, ATP8B1, ETFA, GALNT11, PHYKPL, RNF43, ITGB1, PRSS23, DHDDS, EP400, AHNAK, EMP2, EFTUD2

Gene list: A549_Alendronate sodium trihydrate_10µM_24h
Alendronate sodium trihydrate 10µM perturbation in A549 cell line at 24h timepoint (Sci-Plex)
